CPC018 MCF7 6H-niclosamide-10.0
Homo sapiens, Enrichr library LINCS L1000 Chem Pert

Set type: genes differentially expressed after treatment with a drug or compound
Resource: https://clue.io/

Up-regulated or higher (117):
JPT2 REEP5 FAM149B1 ERLIN1 HEMK1 ADH5 SLC25A13 APOE SMNDC1 PTK2B COPZ1 MVB12B ANXA2P1 CDH3 GTF2E2 DYNC2LI1 DNMT3L GRIK1 CCL25 GREM2 NAXD ACAA2 ADAM10 MAIP1 BCLAF1
CCL18 ITPR1 CALU EIF1AX STK10 FDFT1 GAPDH AMACR C5 ARID5B IFNA2 CLEC4A FBXL12 CA14 PCGF2 COQ8A ADD3 ZWINT AK2 BTF3P11 ADAM11 GYS1 NR3C1 ASRGL1 TLCD3A
BHLHE40 IGF1R SYK PKP3 ABCF2 LRPAP1 BAIAP2 HSD17B11 CIZ1 AMDHD2 FBXO9 HDAC6 CPD CDHR1 CYLD CA4 SORBS3 COL1A1 UBQLN2 KCNK1 FOSL2 CACYBP GPR22 CCR9 SLC27A3
CLTA CAPN10 CARMIL1 SNCA ADAMTS7 NPRL3 ARIH1 ZWILCH CD40 DEFB1 CYP2J2 ENTREP3 GPC4 PRAF2 DRD2 GRID2 CCDC93 FOXRED2 BOP1 ANXA2P2 CEP76 ADCY2 ATP2B1 ATP1A1 BCL10
CD209 FERRY3 SH3BP5 EPOR ABCA5 RAC2 GABBR2 NOTCH1 ACO2 C2CD5 ZNF821 TRIM13 GRM5 SPAG7 PLCE1 DLEC1 UTP14A

Down-regulated or lower (29):
MELK RETREG2 HSPH1 C22orf31 ABHD2 CYP1A2 ACAT1 NR2E3 CUL3 PIK3C2B ATXN2L RTN3 DOK4 KCNK10 SINHCAF NR4A2 EED ALDOA ACOT7 ATP8B2 DNAH3 DSCC1 EGFL6 FKBP4 PDE4DIP
CUL4B HUNK AGGF1 PPBP
